CPC002 HA1E 24H-bcl-2 inhibitor-10.0
Homo sapiens, Enrichr library LINCS L1000 Chem Pert

Set type: genes differentially expressed after treatment with a drug or compound
Resource: https://clue.io/

Up-regulated or higher (126):
ADAM12, ADGRG1, ADRA1A, ALG12, AMPH, ANK2, AOX1, APOE, AQP1, ARID4B, ASB4, ASPN, BAX, BCL2L10, BMP7, BSPRY, CA4, CALY, CCDC144A, CCDC15, CDH3, CEP76, CHAC1, CTNNAL1, CTSS,
CXCR5, DLEC1, DNMT1, DTNB, DVL1, DYNC1LI2, EFNB2, EPHA3, EXT1, FERMT2, FKBP1A, FPGS, FZR1, GTF3C2, HDAC6, HSPH1, HTR3A, IDUA, IFT22, IGF1R, IGHM, IL12A, IMPG1, INF2, INO80B,
IPO7, IPO9, IPPK, ITGA10, ITGA2B, ITGB1BP1, ITSN1, JAKMIP2, KAZALD1, KCNA2, KIF22, KLHL27, KPNB1, KRT5, LCN2, LDB3, LDLRAP1, LINC01565, LRTM1, MACF1, MAP4, MAPRE3, MBNL1, MLEC, MTCL1,
MYCBP, NR0B1, NR0B2, NREP, NRF1, NUDT21, OAT, OR10J1, OSBPL7, PBX1, PCNA, PGAM1, PLA2G2E, PLS1, PMEPA1, PRPF18, PSG3, RAD50, SFRP1, SIGLEC8, SMC1A, SPICE1, TAPBPL, TBC1D1, TG,
TGFB2, TGM1, TGM2, TJAP1, TLE4, TM4SF1, TRIB3, UBE2C, UBR7, WASHC3, WSB1, YME1L1, ZNF365, ZNF783, ZNF839, ZNF93, ZNHIT2, ZNHIT3, ZNHIT6, ZNRF4, ZP2, ZRSR2, ZSCAN12, ZSCAN16, ZYX,
ZZEF1

Down-regulated or lower (101):
CTDP1, ACTN2, CRHR1, ABLIM1, CADM4, PPP1R17, LOXL3, ARID1A, SPAG7, RFNG, DR1, COL1A1, ADO, PRKAR1B, CD40, KCND3, AKT1, METTL4, AKR1C1, CCT8L2, ADCY2, TMED10, CDKN2D, BABAM2, APRT,
NT5DC2, RADX, ARPC4, ARL4C, TIPARP, ACO2, BUB1, CHRNB1, NIBAN1, CLTA, COPZ2, UTP25, APC2, GRN, CCZ1, ELOC, WIPI1, CTDSP1, COCH, CIZ1, RGS2, GORASP2, PRKACA, NOTCH1, RPAP1,
ALDH18A1, NOC2L, B4GALT7, CD55, ATP6V0E1, C11orf71, CD53, EIF3M, ISL1, DNAJB5, IGFBP2, CCDC59, DCK, CALU, BAHD1, XBP1, ADAM18, TBC1D31, FAIM, DNAJC22, ANO10, AGRN, GADD45B, CSGALNACT2, CSNK2A1,
MAPKAPK2, ARHGAP35, BCLAF1, AKAP13, REX1BD, BEND5, ACKR4, CCNH, PRCP, AP3D1, ADD3, ST3GAL5, ARID5B, APC, ADGRB1, ARPP19, COLEC11, CA12, ADCY3, CUL9, GTF2H3, CDKL3, B9D2, HBS1L, PSMD9,
BIRC2
